LINC00886-ASO_G0240875_02-DEGs
Homo sapiens, Enrichr library FANTOM6 lncRNA KD DEGs

Set type: genes differentially expressed after knockdown, knockout, mutation or overexpression of the named gene
Resource: https://fantom.gsc.riken.jp/6/

Up-regulated or higher (64):
ACER2, APOBEC3C, ASAH2B, ATF4, BDH2, CBR4, CCNG1, CCR10, CLCN3, CNFN, COPS2, COQ8A, CRYZ, CUL4B, DUSP10, DYRK1B, EML2-AS1, HIP1R, HMGCR, HSD17B7, HSD17B7P2, HSPB2, HSPB2-C11orf52, IRF2BP2, KBTBD3,
LTA4H, LURAP1L, LYL1, MAP3K7CL, MTCL3, MUC12-AS1, NAALADL1, NBEAL2, NUDT12, OTULINL, PBXIP1, PDCD10, PLSCR4, POLD4, PREPL, PRSS35, PTCHD4, RAC2, RFX5, RNF20, RPL12, RPL26P27, RPL4, RPS27L, RPS29,
RSL24D1, RWDD2B, SEMA6D, SGIP1, SLC16A4, STK38L, TLR4, TM7SF2, TRIQK, TUBB1, UBLCP1, WFDC21P, ZMAT2, ZNF738

Down-regulated or lower (83):
- ADCY3 (adenylate cyclase 3)
- ADGRL1-AS1 (ADGRL1 antisense RNA 1)
- ANKRD33B (ankyrin repeat domain 33B)
- ANO6 (anoctamin 6)
- BAALC (BAALC binder of MAP3K1 and KLF4)
- BTBD9 (BTB domain containing 9)
- CCN1 (cellular communication network factor 1)
- CDC25C (cell division cycle 25C)
- COL14A1 (collagen type XIV alpha 1 chain)
- COL15A1 (collagen type XV alpha 1 chain)
- COLEC12 (collectin subfamily member 12)
- CPXM1 (carboxypeptidase X, M14 family member 1)
- CPXM2 (carboxypeptidase X, M14 family member 2)
- CXCL12 (C-X-C motif chemokine ligand 12)
- DNM3 (dynamin 3)
- DPH7 (diphthamide biosynthesis 7)
- EHMT1 (euchromatic histone lysine methyltransferase 1)
- ENOSF1 (enolase superfamily member 1)
- ESCO1 (establishment of sister chromatid cohesion N-acetyltransferase 1)
- FAM20C (FAM20C golgi associated secretory pathway kinase)
- FANCA (FA complementation group A)
- FARS2 (phenylalanyl-tRNA synthetase 2, mitochondrial)
- FBXO9 (F-box protein 9)
- GAS7 (growth arrest specific 7)
- GOLM2 (golgi membrane protein 2)
- H1-0 (H1.0 linker histone)
- H1-10 (H1.10 linker histone)
- HMG20A (high mobility group 20A)
- IGFBP4 (insulin like growth factor binding protein 4)
- IRX3 (iroquois homeobox 3)
- JAG1 (jagged canonical Notch ligand 1)
- KATNIP (katanin interacting protein)
- KCNE4 (potassium voltage-gated channel subfamily E regulatory subunit 4)
- KCNJ2 (potassium inwardly rectifying channel subfamily J member 2)
- KLF4 (KLF transcription factor 4)
- KLHL13 (kelch like family member 13)
- LARP1B (La ribonucleoprotein 1B)
- LINC00886 (long independently transcribed non-coding RNA 886)
- LOXL4 (lysyl oxidase like 4)
- LRBA (LPS responsive beige-like anchor protein)
- LRP5 (LDL receptor related protein 5)
- MEST (mesoderm specific transcript)
- MMD (monocyte to macrophage differentiation associated)
- MOK (MOK protein kinase)
- NEO1 (neogenin 1)
- NHS (NHS actin remodeling regulator)
- OLFM2 (olfactomedin 2)
- OSBPL10 (oxysterol binding protein like 10)
- PEAR1 (platelet endothelial aggregation receptor 1)
- PELI2 (pellino E3 ubiquitin protein ligase family member 2)
- PHF13 (PHD finger protein 13)
- PLAU (plasminogen activator, urokinase)
- PLPPR4 (phospholipid phosphatase related 4)
- PTGS2 (prostaglandin-endoperoxide synthase 2)
- PTK2 (protein tyrosine kinase 2)
- PTPRJ (protein tyrosine phosphatase receptor type J)
- RASD1 (ras related dexamethasone induced 1)
- RBM6 (RNA binding motif protein 6)
- RCOR1 (REST corepressor 1)
- RGS7 (regulator of G protein signaling 7)
- RRBP1 (ribosome binding protein 1)
- SAMD12 (sterile alpha motif domain containing 12)
- SAMD5 (sterile alpha motif domain containing 5)
- SCLT1 (sodium channel and clathrin linker 1)
- SFMBT1 (Scm like with four mbt domains 1)
- SIPA1L1 (signal induced proliferation associated 1 like 1)
- SLC1A3 (solute carrier family 1 member 3)
- SLC35F2 (solute carrier family 35 member F2)
- SLC38A11 (solute carrier family 38 member 11)
- SLC7A6OS (solute carrier family 7 member 6 opposite strand)
- SMAD6 (SMAD family member 6)
- SOCS1 (suppressor of cytokine signaling 1)
- SPIN4 (spindlin family member 4)
- STRN3 (striatin 3)
- SUCLG2-DT (SUCLG2 divergent transcript)
- TINAGL1 (tubulointerstitial nephritis antigen like 1)
- TMEM117 (transmembrane protein 117)
- TNFRSF1B (TNF receptor superfamily member 1B)
- TTC17 (tetratricopeptide repeat domain 17)
- USP34 (ubiquitin specific peptidase 34)
- WDR70 (WD repeat domain 70)
- WWOX (WW domain containing oxidoreductase)
- WWP2 (WW domain containing E3 ubiquitin protein ligase 2)
